Gene set: BRD-K04104496
Species: Homo sapiens
Database: Harmonizome dataset LINCS L1000 CMAP Chemical Perturbation Consensus Signatures
Set type: small molecule perturbation
Association: gene-small molecule associations by differential expression of gene following small molecule perturbation
Measurement: gene expression by L1000 assay

Increased expression (55):
DDX21, IMPA2, CDH12, PGAM1, HSPD1, EPHA3, MYO6, MYO1D, ZNF750, PAQR5, RHOA, CCR7, TESPA1, LRRC75B, IL16, CNGB1, SLC4A7, SCUBE3, OXA1L, ELAVL2, TDRD1, TYMS, SCRG1, MAP7, MAN2B1,
NCK2, ERG, IL9, KCNA4, AKTIP, SIM1, CNGB3, EIF2B2, POLH, PFKFB2, XIC, ART3, LOC100130331, LRRC14, RPL18, PLIN4, CTSZ, ATP11A, MAGEA4, GHITM, VEZT, COX6B1, DCAF13, HCRTR2, FH,
RPS20, NARS2, ADSS2, DLAT, FBXW7

Decreased expression (57):
SMAD3, SPRED2, ALDH4A1, BEGAIN, APOM, AKR7A3, RNF167, HAAO, CSRP1, CBFA2T2, GMEB1, PLAU, TSPAN15, ZNF839, XPNPEP2, NR2F1, LINC00623, PHF20, MTHFR, PTBP2, AADAC, VWA7, SLC66A3, GCKR, CDK3,
APOL6, REG3A, PALM, TRAPPC3, MDK, ASGR1, IRF9, PSME1, DNAJC8, PIK3CA, DAP, ITIH1, HGFAC, ICOSLG, PCDHGA9, P3H4, NPC1L1, CROT, SLC75A1, APOB, CPS1, CEACAM3, MYDGF, C2orf72, BRCA1,
COL4A6, KRT8, ATP2B1, ADAP2, TPRA1, NR2F6, AFP
